# 6-chloromelatonin

Organism: Homo sapiens
Source: Harmonizome dataset LINCS L1000 CMAP Chemical Perturbation Consensus Signatures
Set type: small molecule perturbation
Association: gene-small molecule associations by differential expression of gene following small molecule perturbation
Measurement: gene expression by L1000 assay

Increased expression (283):
ASCC1 SLC11A2 EML3 STMN1 MAGEL2 BANP MED8 THAP3 LGALS8 PARP16 HSPA1A H2AC6 SOX30 MTHFSD PTGS2 H2AC8 ZNF184 PRUNE1 PPWD1 MRPL49 CD8B IRF2 MKS1 XIAP PRSS16
PPIE CD300C KLHDC10 ABHD10 MRFAP1L1 CASP4 CD2 SLC35B1 PSMB7 LMAN2L EPHX3 RBM23 DNAJC8 PPBP EXOSC10 APTX ACP2 DDX23 MTO1 ADGRG6 LAG3 PRKG2 ZSCAN31 C2orf42 RBM48
PARP11 ALG12 GPATCH3 ALG6 RETREG3 KLRK1 GZMB ZFYVE16 CLEC2B CD8A PPP1R8 NELFE ANKMY2 KLRC3 TSC22D1 RBM28 SFMBT1 RLN1 ACP5 CRTAM ANKRD7 MYEF2 HSD17B11 TRMT44 ROR2
E2F6 DPF2 RAD21L1 SIGLEC6 ERCC5 ATXN7L1 TAF5 SETD2 NMT1 RPA2 KLRD1 ZKSCAN4 P2RY10 RAB9BP1 STYXL1 WDR33 SLC30A10 EZH1 ZNF212 MFAP1 SFI1 GZMA STAMBP ADPGK PAGE4
GABRA2 COL4A5 ZNF287 CDC23 ADGRG2 ZNF189 NPY5R H2BC21 ADARB2 KLHL36 UFSP2 MKLN1 RANBP3 PIK3C2B CASP9 IFNG SLC39A1 TENT5C GLCE ZKSCAN3 ZFP36L2 PDIA2 C1QTNF3 SAMM50 CBFA2T2
KIAA0232 DOK2 LRRC49 INTS6 SEMA4C PPEF2 ZNF391 CFAP43 OARD1 PHGDH SERPINB6 HTR2C ZNF140 BLVRA TMUB2 PVT1 GNAL RTF2 BRS3 PSMB2 TEX30 BRD8 FAM111A DUSP11 GBP2
NELL2 DLX4 VAMP4 EPPIN PLK4 RBMXL2 CENPM CDKN1B BTN3A1 NHEJ1 MYOZ1 AGA TTC4 FASLG ST13 VPS50 ZNF467 ORC5 HADHA GALNT11 PEX14 TGS1 METTL4 BNIP3 HARS2
RGS2 ARL4A CSTF1 GPN2 ERLIN1 DERL2 OBI1 ZCCHC8 UBE2L6 BTC GABARAPL1 SUSD5 THAP7 TAPBPL C1R BSCL2 NDUFB11 RTN1 CTNS PRDM4 TMEM39A ARG2 TCEAL2 CA3 RIT2
AURKA HROB TRIM48 TMEM208 IL17A TMEM127 LRIT1 GSS NSUN7 MOCS2 TRAPPC3 HAX1 TEX12 TBP SNAP29 GZMH NPY1R PRSS21 PSMB9 ZBTB5 ZPBP ST7 TRIM68 WIF1 NCKIPSD
DOLPP1 C11orf21 RACGAP1 SPATS2 CMTR1 NUDCD3 THBS4 CLSTN1 PRF1 ELSPBP1 BEX3 NR1H3 CCL5 LANCL2 NUDT2 NFYC TMEM62 ZNF552 PF4V1 IL27RA TMEM39B HSPA1L GNLY RESF1 YIPF1
FBXL5 ZNF764 CFAP68 GTF2E1 ITK ZNF329 PIK3R3 PRAME COA3 RNF5 HDAC1 TCL1B FRG1 SLC35A1 ZNF586 TMX2 DIABLO KRABD4 RNF41 DRG1 SUN2 RS1 PDK2 RLN2 ISL1
TFDP2 BEST1 KLHL22 FAM66D PPP4R3B TRNAU1AP ZKSCAN5 ALOX12

Decreased expression (204):
CRYBB3, FBXW2, PFKFB4, SIGLEC8, FGF22, MEGF8, IFT22, ABTB2, SPATA31F2P, HMHB1, HES2, AKAP1, PPP1R14B, GNG5, CADM4, FTSJ1, SPTBN1, HNRNPK, HNRNPAB, ZNF665, FBXW10B, CCND1, LOXL1, CDC50A, PPP1CB,
CTTN, NREP, AGPAT5, RPL27A, URI1, GTPBP4, FEZ1, NTM, BAZ1A, INE1, UBE2G2, TBC1D8B, MARCKS, DNAAF5, ACLY, ACKR2, ETV3, KTN1, HAPLN1, RAB3B, SPRY4, APLP2, UCN, B3GALNT1, SHC3,
CRCP, PSG4, GLRA1, CHSY1, SERPINE1, JAG1, DIS3, HEG1, TOMM20, HMGCS2, SIRPB1, TAF1, DNAJC10, EXOC5, SLC25A32, EPB41L2, GATAD2A, RNF128, CTSZ, UBR5, NEAT1, DOP1B, SPIN1, SIRT5, AQP4,
EIF3M, FH, SHBG, MYO1B, YWHAZ, MECP2, YWHAB, RNF216, RAB11FIP3, GNAQ, SAMD4A, PARVA, ZNF195, RPS27L, FRMD4A, IPO7, RNASET2, KMT5A, DDX54, OSBPL3, AEN, PAQR6, WSB2, HSPA4, AP1S1,
PTER, VPS53, RAB31, CRYBA4, MST1R, CALD1, NOP16, DARS1, ORAI2, CANX, HNRNPA3, MYO15B, ISG20L2, IFI44L, ADGRB3, EHBP1, CDR2L, PTPN11, CDK6, LINC01963, ALDH7A1, POM121, IBA57, CTSE, PAWR,
TENM4, PTGER1, LIMD1, KRT16, BAX, TAF10, PILRB, GJB4, ZNF639, DDX21, AZIN1, PRSS12, HAO2, COL4A1, F2R, MAFK, STEAP3, DENND2A, INPP5A, SIPA1L1, AP1S2, SCAF11, PLAT, SENP6, ZMYND11,
RTN4, ATRX, NAA15, TCOF1, ZFR, GCGR, TMEM131L, ERICH1, CACNB1, NR5A1, ADAM19, SPPL2B, NUP210, PRKRA, MCM4, UBE2E1, SNORA21, MYH10, RHOBTB3, EHD4, FGFR2, CDHR1, EBNA1BP2, RAPGEF1, SSB,
PAICS, ZMAT3, RPRD1A, DOK4, SLC35E1, LTBP2, ATG16L1, MGAT4B, RBM8A, ATR, MYH9, BLTP2, SYNJ2, MACF1, LRRC8E, NADSYN1, LY86, TP53, CTNNB1, BICD1, CCT8, DPH2, GNL3L, AKT2, TRIM22,
FXN, HLCS, PITPNA, SFPQ
